Gene set: TRIM21
Species: Homo sapiens
Database: Harmonizome dataset CM4AI KOLF21J CRISPRi Gene Perturbation Atlas
Description: tripartite motif containing 21. This gene encodes a member of the tripartite motif (TRIM) family. The TRIM motif includes three zinc-binding domains, a RING, a B-box type 1 and a B-box type 2, and a coiled-coil region. The encoded protein is part of the RoSSA ribonucleoprotein, which includes a single polypeptide and one of four small RNA molecules. The RoSSA particle localizes to both the cytoplasm and the nucleus. RoSSA interacts with autoantigens in patients with Sjogren syndrome and systemic lupus erythematosus. Alternatively spliced transcript variants for this gene have been described but the full-length nature of only one has been determined. [provided by RefSeq, Jul 2008] (NCBI Entrez Gene Database, 6737)
Set type: gene perturbation
Association: gene-gene perturbation associations by differential expression of gene A following perturbation of gene B
Measurement: gene expression by RNA-seq

Increased expression (231):
WEE2 MOG ARRDC2 ADGRD1 GIMAP4 AZIN2 LYVE1 LGALS7B NTRK1 PCDHA1 FAM177B LOC390937 GOLGA6B LBHD1 RSPH4A KIF19 ABCB1 CFAP157 VEGFD LDHC SLC22A8 TMEM82 TSHZ1 RASSF10 EVPL
MILR1 HES2 CHRNB3 SLC46A2 PPBP NANOS3 TRIM15 MAGEA2 PDIA2 RAX NFAM1 PDYN PEAR1 NRAP MYO1G KHDC3L PTGER1 NECAP1 TRPV3 CA1 CA6 PTK6 GIMAP2 GPR22 EPHX4
TRPC5OS PTH2 KCNJ8 FFAR4 WT1 SLC22A13 TTLL8 EPCIP APOBEC3A IFIT1B BDKRB2 SRPK3 GATA6 SPATS1 WDR93 PLEK2 TCERG1L MYH8 PNLIPRP1 PRRT1B MDFIC2 H2AC1 GSTT4 H2BC3 ANKRD40CL
PYDC5 GGTA1 TACR2 MYOG FABP9 ZNF280A PIGZ HLX ENPP6 ABCC9 NPAP1 FGD2 DDX43 IL12RB1 PCDHB12 GOLGA7B CXCL14 AMHR2 LIX1 C3orf80 ESM1 OR6C2 LOC124900192 ADGRE1 AGAP2
CXCR2 CXCR6 CXCR4 FATE1 TESPA1 RGSL1 EGR2 GRIN1 TMEM132E A3GALT2 NGB PMP2 RORC GPR149 PCDHAC1 DBX2 LDLRAD1 ALDH3A1 MYLK2 ITGB7 B4GALNT1 CCDC170 HK3 SAMD5 FSHR
SST BCL2L15 UPF1 DRD2 FIBIN CYS1 MAB21L3 TRIM7 ADAM7 KLHL41 RETNLB MC5R RBP4 EYA3 GOLGA8J GJC2 WNT4 ADAM18 GBX2 CACNG3 ANPEP PADI6 ANXA6 KCNK16 HIGD1C
GOLGA8N CARD9 AMER2 RERGL PCDHGA11 CHRM1 GPT RAB7B GCM2 CHAD GOLGA8R SLC51B LAMB4 CAMK1 CNOT2 CEL PTGDS ALDH1A2 CPSF4 ETFBKMT PIAS3 HACE1 ZNF76 CCNF COL4A2
RILPL1 ADIPOR1 PCDHB9 SLC25A16 SLC25A10 SHROOM1 ADGRL1 C5orf15 NOL11 DLST HNRNPD MAGI2 SHISAL2A B3GALT1 BEND3 MSX1 BMP8A MARCHF2 OBSL1 HBQ1 RXFP1 TPBG MBD4 PRR14L PPIG
ERBIN IGFLR1 LYPD6 HFM1 TTC9 METTL17 ORC2 DSEL ZC3H7A CS TENM4 WDR27 MTARC1 PTPRU TRAPPC11 GTF3C3 FAM20C TBL3 VPS4B ZNF311 RCOR2 PSMB6 TPRG1 CNOT12 CLN8
C1orf54 ESCO1 LSM7 PLEC FGD6 SASH1

Decreased expression (112):
- MRO (maestro)
- EGFL6 (EGF like domain multiple 6)
- RAB9B (RAB9B, member RAS oncogene family)
- EMILIN1 (elastin microfibril interfacer 1)
- TBC1D9 (TBC1 domain family member 9)
- OR56A4 (olfactory receptor family 56 subfamily A member 4)
- ABI3BP (ABI family member 3 binding protein)
- MGARP (mitochondria localized glutamic acid rich protein)
- ARHGEF15 (Rho guanine nucleotide exchange factor 15)
- FDPS (farnesyl diphosphate synthase)
- PRKAB1 (protein kinase AMP-activated non-catalytic subunit beta 1)
- DNAJC12 (DnaJ heat shock protein family (Hsp40) member C12)
- CD226 (CD226 molecule)
- ZMYND15 (zinc finger MYND-type containing 15)
- IRX4 (iroquois homeobox 4)
- MS4A12 (membrane spanning 4-domains A12)
- SOST (sclerostin)
- KCTD4 (potassium channel tetramerization domain containing 4)
- SPAG6 (sperm associated antigen 6)
- CD8B (CD8 subunit beta)
- TRPM5 (transient receptor potential cation channel subfamily M member 5)
- NAT16 (N-acetyltransferase 16 (putative))
- EPX (eosinophil peroxidase)
- ABCA13 (ATP binding cassette subfamily A member 13)
- SPHK1 (sphingosine kinase 1)
- KCNJ9 (potassium inwardly rectifying channel subfamily J member 9)
- TRIM17 (tripartite motif containing 17)
- ASIC4 (acid sensing ion channel subunit family member 4)
- IL16 (interleukin 16)
- PFN4 (profilin family member 4)
- IKBIP (IKBKB interacting protein)
- THPO (thrombopoietin)
- SPACDR (sperm acrosome developmental regulator)
- DUSP29 (dual specificity phosphatase 29)
- PHACTR4 (phosphatase and actin regulator 4)
- TMEM236 (transmembrane protein 236)
- HLA-DOB (major histocompatibility complex, class II, DO beta)
- CCDC27 (coiled-coil domain containing 27)
- FGD3 (FYVE, RhoGEF and PH domain containing 3)
- LURAP1L (leucine rich adaptor protein 1 like)
- LRTM3 (leucine rich repeat transmembrane protein 3)
- SERTAD3 (SERTA domain containing 3)
- KDELR1 (KDEL endoplasmic reticulum protein retention receptor 1)
- TRIM59 (tripartite motif containing 59)
- EIF2S1 (eukaryotic translation initiation factor 2 subunit alpha)
- NOSIP (nitric oxide synthase interacting protein)
- JOSD1 (Josephin domain containing 1)
- MINAR1 (membrane integral NOTCH2 associated receptor 1)
- MANSC4 (MANSC domain containing 4)
- LAT (linker for activation of T cells)
- CAMK2N1 (calcium/calmodulin dependent protein kinase II inhibitor 1)
- DPM1 (dolichyl-phosphate mannosyltransferase subunit 1, catalytic)
- ZNF112 (zinc finger protein 112)
- ABCB5 (ATP binding cassette subfamily B member 5)
- SBNO2 (strawberry notch homolog 2)
- MCMDC2 (minichromosome maintenance domain containing 2)
- GCNT7 (glucosaminyl (N-acetyl) transferase family member 7)
- SUCLA2 (succinate-CoA ligase ADP-forming subunit beta)
- UTP11 (UTP11 small subunit processome component)
- RNF19B (ring finger protein 19B)
- SH2D2A (SH2 domain containing 2A)
- QPRT (quinolinate phosphoribosyltransferase)
- HELZ2 (helicase with zinc finger 2)
- MXRA8 (matrix remodeling associated 8)
- SLC35F3 (solute carrier family 35 member F3)
- TRIM8 (tripartite motif containing 8)
- PRKCI (protein kinase C iota)
- MACROD1 (mono-ADP ribosylhydrolase 1)
- UQCRB (ubiquinol-cytochrome c reductase binding protein)
- SMARCB1 (SWI/SNF related BAF chromatin remodeling complex subunit B1)
- CD82 (CD82 molecule)
- IFT70B (intraflagellar transport 70B)
- DDIT4L (DNA damage inducible transcript 4 like)
- LAPTM4A (lysosomal protein transmembrane 4 alpha)
- TMED1 (transmembrane p24 trafficking protein 1)
- SLC22A4 (solute carrier family 22 member 4)
- SSNA1 (SS nuclear autoantigen 1)
- MMRN2 (multimerin 2)
- SNAPC5 (small nuclear RNA activating complex polypeptide 5)
- HNRNPC (heterogeneous nuclear ribonucleoprotein C)
- PCMT1 (protein-L-isoaspartate (D-aspartate) O-methyltransferase)
- ZNF260 (zinc finger protein 260)
- RTP1 (receptor transporter protein 1)
- CDKL4 (cyclin dependent kinase like 4)
- EDA2R (ectodysplasin A2 receptor)
- SEMA4G (semaphorin 4G)
- MIEF1 (mitochondrial elongation factor 1)
- HERC5 (HECT and RLD domain containing E3 ubiquitin protein ligase 5)
- HYAL1 (hyaluronidase 1)
- CFAP44 (cilia and flagella associated protein 44)
- ARL2 (ARF like GTPase 2)
- HHLA1 (HHLA1 neighbor of OC90)
- SSBP1 (single stranded DNA binding protein 1)
- ZNF721 (zinc finger protein 721)
- GCAT (glycine C-acetyltransferase)
- ALCAM (activated leukocyte cell adhesion molecule)
- HPCAL1 (hippocalcin like 1)
- AATF (apoptosis antagonizing transcription factor)
- IL18BP (interleukin 18 binding protein)
- NAALAD2 (N-acetylated alpha-linked acidic dipeptidase 2)
- TJP3 (tight junction protein 3)
- MARK2 (microtubule affinity regulating kinase 2)
- FAM120B (family with sequence similarity 120 member B)
- CBY1 (chibby 1, beta catenin antagonist)
- HEYL (hes related family bHLH transcription factor with YRPW motif like)
- VPS51 (VPS51 subunit of GARP complex)
- EXD2 (exonuclease 3'-5' domain containing 2)
- BRME1 (break repair meiotic recombinase recruitment factor 1)
- TRAPPC13 (trafficking protein particle complex subunit 13)
- PFDN4 (prefoldin subunit 4)
- C18orf32 (chromosome 18 open reading frame 32)
- UBL7 (ubiquitin like 7)
